# BF-02-AC35_0.1uM

Organism: Homo sapiens
Source: Harmonizome dataset NIBR DRUG-seq U2OS MoA Box Gene Expression Profiles
Set type: drug perturbation
Association: gene-drug perturbation associations by differential expression of gene following drug perturbation
Measurement: gene expression by RNA-seq

Dose=0.1uM, 1-Cyclopropyl-3-[4-(1-phenylpyrrolo[2,3-c]pyridin-3-yl)pyridin-2-yl]urea (Novartis, 156019130)

Increased expression (1):
- FKBP1A (FKBP prolyl isomerase 1A)

Decreased expression (4):
CLDND1, WDR41, CDC42BPA, HNRNPDL

Link: https://pubchem.ncbi.nlm.nih.gov/compound/156019130
